# CPC018 HT29 6H-imd 0354-10.0

Organism: Homo sapiens
Source: Enrichr library LINCS L1000 Chem Pert
Set type: genes differentially expressed after treatment with a drug or compound
Resource: https://clue.io/

Up-regulated or higher (99):
ITGA8, CEP76, EI24, ADRA2A, UNC93B1, CACNG5, CYTH1, CRY2, FOXO4, GYS1, VWA7, CRISP1, COL1A1, CDHR1, COQ8A, RRP8, BTBD2, ARHGEF3, AKR1C2, RBM15B, HDAC6, HEY1, CD40, GRIK1, AASS,
ATP6V1C1, SRC, ASMTL, PLCE1, FAM149B1, ATP6V0E1, HLF, GINS2, FOXF1, ELAC2, HSD17B11, S100A13, CPED1, DSG2, C2CD5, COL8A2, H3C11, UBQLN2, ERLIN1, GRID2, ENTREP3, MAIP1, NPHP4, ARID5A, PCDH7,
PAX8, LOXL3, CELF3, C6orf62, CCL25, ALMS1, CPD, STX1A, MVB12B, CAPN10, CCR6, CA4, DCAF10, TRIM13, ABHD2, ADCY2, JUN, CYP2W1, BCR, ASRGL1, APOE, PAX4, ACSF2, SORBS3, KIF5C,
ATP11A, CEP83, ATP2B1, ACD, COL4A3, ADH5, SMC1A, IL4R, DNMT3L, DNAH9, FBXL12, MNAT1, C5, UTP14A, OXA1L, NOTCH1, NAXD, ESR1, SLC27A3, SNCA, FOXRED2, CCT8, LAP3, TAF4

Down-regulated or lower (36):
- ITGA2B (integrin subunit alpha 2b)
- HTR5A (5-hydroxytryptamine receptor 5A)
- GRM1 (glutamate metabotropic receptor 1)
- ARMH3 (armadillo like helical domain containing 3)
- ARSD (arylsulfatase D)
- ARL1 (ARF like GTPase 1)
- MELK (maternal embryonic leucine zipper kinase)
- AURKA (aurora kinase A)
- PLCB3 (phospholipase C beta 3)
- COPB2 (coat protein complex I subunit beta 2)
- API5 (apoptosis inhibitor 5)
- CLTB (clathrin light chain B)
- LMX1B (LIM homeobox transcription factor 1 beta)
- GNPAT (glyceronephosphate O-acyltransferase)
- CBX8 (chromobox 8)
- EED (embryonic ectoderm development)
- LPGAT1 (lysophosphatidylglycerol acyltransferase 1)
- MBNL1 (muscleblind like splicing regulator 1)
- AFF1 (ALF transcription elongation factor 1)
- EML3 (EMAP like 3)
- ART3 (ADP-ribosyltransferase 3 (inactive))
- AKAP13 (A-kinase anchoring protein 13)
- ADRA1A (adrenoceptor alpha 1A)
- DOC2B (double C2 domain beta)
- GYG2 (glycogenin 2)
- CD68 (CD68 molecule)
- HSPH1 (heat shock protein family H (Hsp110) member 1)
- CENPC (centromere protein C)
- AIMP2 (aminoacyl tRNA synthetase complex interacting multifunctional protein 2)
- GNAL (G protein subunit alpha L)
- IL16 (interleukin 16)
- ASGR1 (asialoglycoprotein receptor 1)
- ALDOA (aldolase, fructose-bisphosphate A)
- CLEC1B (C-type lectin domain family 1 member B)
- LHCGR (luteinizing hormone/choriogonadotropin receptor)
- KIF18B (kinesin family member 18B)
